BRD-A26095496_-666_A375_6.0_h_10.0_um
Homo sapiens, Harmonizome dataset LINCS L1000 CMAP Signatures of Differentially Expressed Genes for Small Molecules

Set type: small molecule perturbation
Association: gene-small molecule associations by differential expression of gene following small molecule perturbation
Measurement: gene expression by L1000 assay

Increased expression (38):
- TIMP3 (TIMP metallopeptidase inhibitor 3)
- SFTPB (surfactant protein B)
- DPP4 (dipeptidyl peptidase 4)
- SLC5A3 (solute carrier family 5 member 3)
- GNA15 (G protein subunit alpha 15)
- JADE2 (jade family PHD finger 2)
- SDC4 (syndecan 4)
- EFNA1 (ephrin A1)
- HOPX (HOP homeobox)
- CADM1 (cell adhesion molecule 1)
- RPS6KA2 (ribosomal protein S6 kinase A2)
- EPAS1 (endothelial PAS domain protein 1)
- IGL (immunoglobulin lambda locus)
- DIPK1A (divergent protein kinase domain 1A)
- FOLR1 (folate receptor alpha)
- CD9 (CD9 molecule)
- 1060P11.3
- RGCC (regulator of cell cycle)
- SSBP2 (single stranded DNA binding protein 2)
- MAOA (monoamine oxidase A)
- PBX3 (PBX homeobox 3)
- DDIT4 (DNA damage inducible transcript 4)
- ZFP36 (ZFP36 zinc finger CCCH-type)
- NFKBIA (NFKB inhibitor alpha)
- BSG (basigin (Ok blood group))
- HS2ST1 (heparan sulfate 2-O-sulfotransferase 1)
- ZBTB16 (zinc finger and BTB domain containing 16)
- RGS1 (regulator of G protein signaling 1)
- MZB1 (marginal zone B and B1 cell specific protein)
- IL1R1 (interleukin 1 receptor type 1)
- LPL (lipoprotein lipase)
- EFEMP1 (EGF-like fibulin extracellular matrix protein 1)
- XIST (X inactive specific transcript)
- IGHM (immunoglobulin heavy constant mu)
- DEPP1 (DEPP autophagy regulator 1)
- RFTN1 (raftlin, lipid raft linker 1)
- ZNF395 (zinc finger protein 395)
- CHI3L1 (chitinase 3 like 1)

Decreased expression (42):
TGM2, TFPI2, TMEM47, AXL, GNG11, S100A7, PI3, PTGDS, GREB1, NRIP1, IER3, TFF1, CXCL8, PLAT, HSPB8, L1CAM, OLFM4, NET1, OLFM1, SLC25A46, MARCKS, PNMA8A, TGFBI, PLCB3, CPVL,
BASP1, CXCL12, TSPAN7, CDH2, IGFBP3, IGFBP5, G0S2, TNFSF10, HMGCS1, CELSR2, KRT13, SORD, FIS1, NCALD, CD24, AKR1B10, DEFB1
